# Adagrasib_HS-578T

Organism: Homo sapiens
Source: Harmonizome dataset Tahoe Therapeutics Tahoe 100M Perturbation Atlas
Set type: drug perturbation
Association: gene-drug perturbation associations by differential expression of gene following drug perturbation
Measurement: gene expression by RNA-seq

Adagrasib perturbation in HS-578T cell line (Tahoe Therapeutics)

Increased expression (100):
VEGFA, COL6A3, SERPINE1, MYH9, SPARC, CALR, HSP90AB1, HSP90B1, PPP1R15A, ENO1, UBC, LDHA, NPM1, EEF2, AHNAK, PDIA6, TNIP1, ITGA2, RPL3, COL6A1, MACF1, HSPA8, APP, ATP13A3, STC1,
SPTBN1, NFE2L1, SPOCK1, INHBA, IGFBP7, HIVEP2, LAMC1, TM4SF1, CSDE1, SDC2, MYL6, TMSB4X, SOD2, JARID2, HIPK2, PLEC, NAV2, EEF1A1, BNIP3L, MICAL2, NAV1, LRRFIP1, ARRDC3, RPL4, B2M,
STC2, COL4A1, CALU, HLA-A, TMF1, TNS1, VMP1, MAP4K4, RACK1, MSN, CANX, SFTPA2, CTSB, IFI6, P4HB, CTNNA1, IL6, DPYSL2, CDH13, UBR5, PLEKHA4, AKAP12, ANXA1, PICALM, KCNMA1,
TPM3, STAT1, ANO6, COL3A1, YWHAQ, RPS12, HYOU1, DNAJC5, LIMS1, ST3GAL1, RND3, PKM, COPA, HSPA9, DYNC1H1, CNOT12, GJA1, CD44, OPTN, RPS3, MTSS1, DSPP, SRRM2, HNRNPR, PPP1R18

Decreased expression (100):
MT2A, FN1, NDRG1, IGFBP3, GAPDH, HSPA5, COL1A1, TMSB10, RPL35A, MT1X, MARCKS, VIM, TIMP3, ZBTB20, DLG1, LOC112694756, LMAN1, SEMA5A, COL1A2, TRPS1, DPYD, RPS19, GNAS, F3, ALCAM,
YWHAZ, RUNX1, EGR1, RPLP1, KPNB1, PXDN, PFKFB4, SLC39A14, RBMS3, VDAC1, POSTN, ITGB1, ADAMTS6, PDE4D, PHLDA1, RRBP1, PFN1, MAP4, TSC22D2, SLC24A3, PABPC1, NFIX, NKTR, RAB7A, FKBP10,
SLC25A37, CAV1, GLIS3, CSF1, RPS20, RICTOR, TMEM165, PRELID2, PRR16, RPS6, NREP, CNTN5, HMGB1, TRAM1, COPB2, RPL32, EHD2, ERLEC1, ANAPC5, ABI3BP, COL5A1, FTL, TPM4, PRRC1, HP1BP3,
GLIPR1, RBPJ, MAP3K2, CALM1, RPLP2, RPL34, SUPT3H, RNF19A, RTN4, RPS24, UQCRB, RPS21, GNAI2, MRPS6, CDH2, SEPTIN7, TAPBP, HMGA1, RPL28, CAPZB, ICAM1, SEC62, PPDPF, PPP2R3A, BTG1
